Gene set: Up-regulated Proteins In Striatum Of HD Q175 Mice PMID26900923
Species: Homo sapiens
Database: Enrichr library HDSigDB Human 2021
Study: PMID:26900923
Set type: gene signatures collected for Huntington's disease research
Resource: https://www.hdinhd.org/

Genes (482):
PRKAR2A, RMND5A, CNNM3, GLG1, SPART, NKIRAS1, STARD5, MAP7D2, CNTN6, GPSM1, FUBP3, RBM3, PCK2, TTC3, SNX29, BCAS1, RNF114, TSLIG3B, OXSM, EHMT1, SIRT2, IVD, RDH13, COQ10A, LCP1,
ZBTB20, CTPS2, TIMP2, MPDZ, PTPDC1, RDH11, MACROH2A2, DHRS4L2, SHMT2, SCG3, ACADSB, ELAPOR2, SUMF2, STX5, ERAP1, DCAF8, ILF3, BTF3, SARNP, SND1, TPM3, ANKRD46, PACS2, VIPAS39, RPS12,
H1-5, HOMER2, MOBP, MYO1C, OTUD7B, PSAT1, ARMC8, LMNB1, PLEKHA1, ENPP6, FAF1, TRIM28, SMIM8, DAZAP1, PABPC3, ADNP, RPS14, RBM6, RAB3GAP1, PMM2, ERMN, GRK2, TCEAL5, SPRYD7, SNX1,
STN1, POP1, EXOSC6, RUFY2, EML1, SMCHD1, APOA2, DUSP23, RPL7, AP3S2, IARS1, PPP1R21, SNRNP200, TCEAL3, DHRS4, EIF2S3B, ACTL6B, JAM2, PYGM, IPO8, TAF15, DEGS1, TOMM34, RPS10, ITGAV,
RRAGC, CDKN1B, HADHA, RAB1A, PLCB4, ZYX, PEX14, RPL31, CSDE1, GSPT2, STX7, CHDH, RPL24, RDX, PPIL2, PTPRN, PCNP, DDX6, WDR43, RELL1, SRI, PSMB1, ARSB, GOLGB1, GIGYF2,
BRAF, MSRB2, SART1, ANLN, DUS3L, FAM185A, XRCC1, MECP2, PA2G4, LRPPRC, XPO5, DMWD, FAH, WDR91, PCSK1N, MRPL35, EIF2S3, STAT1, DDAH2, MYO1D, PSME1, EIF5B, ARPC1B, HNMT, GNG11,
GEMIN5, KIF2A, NLN, GALK1, HS1BP3, GSTO1, FGF1, PTPRN2, MRPS33, RABEPK, SNX32, TTC39C, COPB2, CDC42BPA, PPP1R3F, MPP7, AS3MT, GAD1, ABHD4, VAMP7, LMNA, TMEM63B, ELAVL2, RPS17, CHD3,
GALNT1, IRGM, ILKAP, TBCA, CPQ, TLN1, ENPP1, CLIC4, PFAS, WNK1, LRP1, CNNM1, PREPL, ICA1L, EML6, NPM1, LRRC57, RPL10A, CCDC124, NPEPL1, PSMC5, JAM3, TMPO, LIPE, VARS1,
PIK3R1, GABRB1, RPS3, MRPL20, GCDH, PSMB6, MON2, SCAPER, TSN, RPL30, GMPS, TXNRD1, CLDN12, FRMD4A, CRTAC1, RALYL, SEC63, VPS33B, SOD3, PATJ, ZC2HC1A, GCN1, TERF2, CTSA, RPL34,
RANBP6, EIF6, DDX46, LNPEP, ASL, TMCC3, DDX1, FAM169A, LAP3, VPS26C, MSH6, CCT8, ILDR2, NRDC, KCNIP4, EEF2, SF3A1, TM9SF4, OS9, TPRN, MAPK3, TRIM32, ARPC5, PPIL3, GABRA1,
SH3GLB2, ELP3, PHLDB1, PTBP1, ATP8A1, PCDH10, TUT1, ABCF2-H2BK1, UBAP2, HADHB, SHANK1, M6PR, CTSF, HSD17B11, RPL17, HMGN5, EIF3B, MVP, CDC50A, TP53BP1, LACTB2, IGF2R, MTDH, SLC22A17, ACSF2,
PLXNB3, RRBP1, PAFAH1B3, CLCC1, EEF1E1, XRCC5, EPRS1, DENND5A, STXBP6, THA1P, MAP2, UBLCP1, PCDH19, RPL7A, ARHGEF10, UFL1, UEVLD, ABCE1, TOP2B, AHI1, FMNL2, RUFY1, LMNB2, VPS37A, ELP2,
AMACR, SDF4, RPL35A, RPS4X, CEP170, AGPS, DHX36, SMS, RAB31, DDX21, RPS24, SLC38A1, ECHS1, ZMPSTE24, TRIP12, GSS, ABLIM1, TRMT5, CRK, OSBPL9, ITCH, PCBD2, DYNC2H1, VIM, NAA25,
HDGF, MAPDA, EWSR1, SEC23B, H1-1, MYH14, EIF4A2, MACROD1, PAOX, DCP1A, RASSF8, PRCC, CLYBL, EML2, PNPO, KNDC1, ABCA2, GDAP1, NUP54, ACOT8, MPST, EEF1D, PRKRA, RPL27, DCAF5,
PLIN3, MSI2, STK4, SH3GLB1, AHSA1, FXR1, CHMP2B, PMVK, TOE1, TBCD, SRP72, ABHD14B, NACC2, ARL1, SDR39U1, COMMD8, ZFR, RPS15A, USP25, HP1BP3, ACY3, ACADM, RASA3, PHYHIPL, VWA5A,
DYNC1LI2, DHRS4L1, S100B, ADSS1, PSMB7, FUBP1, PABPC4, HSPBP1, COQ6, POFUT1, L2HGDH, RANBP3, CD44, BCAP31, YBX1, ANP32B, TNR, DNM1L, GPRASP1, FARSA, GNAO1, SLC1A4, SNX12, ABCA8, RICTOR,
EFR3B, ALB, ADAM10, PLIN4, COG5, KTI12, MARS1, MRPL45, KEAP1, PEPD, CSTF1, DRAP1, METAP2, GATB, CLMN, CKAP4, UCKL1, SNX29P2, SCARB2, YAP1, MAP4, PLAAT3, ARHGAP17, GMPR2, MTMR6,
TJP2, SCPEP1, MRI1, NEK7, VEZT, ATP11C, ADGRA1, BTBD1, MTCL3, CDC42EP1, EXOSC8, SLC7A5, WDR59, GGA1, SLC4A10, RAB21, GFM1, MAG, PSMD6, COQ7, SNTB1, LAMP1, MRPL16, GYG1, GAR1,
LLGL1, ZW10, GABARAP, DOCK9, GPRIN1, G3BP2, PPP4R1, AVL9, MTOR, PSME2, ELAVL4, ACADVL, ARMCX2, ANXA5, ABCF2, GM2A, RPL23, NAGK, PABPC1, METAP1, HMBOX1, TPP2, OXNAD1, CLIP3, RPS9,
KCND3, FBXO10, LSM14A, FHL1, DIP2A, CNPY4, SMG9
